Organism: Mus musculus
Source: Enrichr library RNAseq Automatic GEO Signatures Mouse
Set type: genes differentially expressed between conditions of a GEO RNA-seq study

Up-regulated or higher (250):
9930111J21Rik2, A1cf, Abat, Abca8a, Abcc9, Acsl1, Acsl6, Adgrf5, Aff1, Ago3, Akt3, Ankrd17, Ano1, Apc, Ar, Arhgap31, Arhgef40, Ash1l, Asxl2, Atrn, Atrnl1, Axin2, Bach2, BC005561, Bdp1,
Bhlhb9, Birc6, Bloc1s2-ps, Bptf, C1qtnf1, Caln1, Camk1d, Ccdc15, Cd33, Cd84, Cdk12, Cdk14, Cep152, Cep350, Cerkl, Ces5a, Cgas, Chst15, Clec18a, Clec9a, Cnot1, Col24a1, Ctdsp2-ps, Ctdspl2, Ahrr,
Cyp4a32, Dbf4, Dbt, Dcstamp, Deptor, Dhrs7l, Dock2, Dock7, Dock8, Ect2, Ehhadh, Ep300, Exph5, F8, F830016B08Rik, Fam163a, Fat4, Fcgr2b, Foxn3, Frem1, Fv1, G430049J08Rik, Gab2, Ganc, Gen1,
Gm10171, Gm10600, Gm10778, Gm10780, Gm13301, Gm13302, Gm14026, Gm14445, Gm15824, Gm17132, Gm17967, Gm21049, Gm2163, GM21750, Gm21811, Gm28661, Gm37102, Gm3883, Gm4956, Gm6211, Gm7389, Gm7902, Gm8036, Gm8116, Gm9742,
Golgb1, Grid1, Gsg1l, Hacd4, Heg1, Helz, Hhip, Hipk2, Hivep1, Hmcn1, Huwe1, Hyal1, Ifi202b, Igsf6, Il7r, Impg2, Irf9, Irs1, Itga4, Itga8, Itpr1, Kat6a, Kif16b, Klf7, Klhl4,
Kmt2a, Kmt2c, Lama4, Lcor, Limch1, Lmbrd2, Lnpep, Lrp2bp, Ltbp1, Luzp1, Macf1, Map1b, Mars2, Mdn1, Med13, Hgf, Mms22l, Myo9a, Naaladl2, Ncam2, Ncoa1, Ncoa7, Neb, Nfat5, Nlrc4,
Nsd1, Nsun6, Nt5e, Nxpe2, Nynrin, Oit3, P2ry4, Papln, Pard3b, Pcdh15, Pde10a, Pdp2, Pdpr, Piezo2, Plekhg1, Plekhh2, Plxna4, Pm20d2, Pole, Prdm2, Prex1, Pkd2, Prkg1, Prr14l, Prrc2c,
Prrg3, Ptar1, Ptprb, Ptprd, Pxdn, Rapgef5, Rasal2, Rasgrp3, Rev3l, Rnf217, RP23-457I3.2, RP23-9C19.1, Rpl17-ps9, Rps12, Rps15a-ps5, Sacs, Sema3d, Sema5b, Sema6d, Sesn3, Setbp1, Setd2, Setx, Shank2, Slc16a5,
Slfn5, Slit2, Smg1, Sms-ps, Sned1, Sparcl1, Spink10, Spink5, Srcap, Srrm2, Ssh2, Stard9, Susd4, Syne1, Synm, Tasor2, Tbc1d31, Tbx20, Tc2n, Tgfbr3, Tln2, Tlr1, Tlr4, Tmem245, Tmtc2,
Topbp1, Tro, Ttbk2, Ttc38, Ttll7, Ubn2, Ubr4, Ugt3a2, Unc5cl, Uprt, Usf3, Usp24, Usp29, Vps13b, Vps13d, Zbed6, Zbtb20, Zfp106, Zfp109, Zfp292, Zfp551, Zfp609, Zfp652, Zfp704, Zfp971

Down-regulated or lower (250):
1110065P20Rik, AC245272.1, Acbd6, Actb, Adrm1, Ak6, Ankrd9, Ap5s1, Apoc2l, Aspdh, Atp6v0c, Atp6v0e, AW822252, Banf1, Bax, Bbln, BC003965, Bloc1s2, Bola1, Borcs6, C1rb, C2cd4c, CAAA01147332.1, Cadm4, Ccdc69,
Ccdc85b, Cdk5, Cldn14, Cldn3, Cnga1, Cnpy2, Cope, Coq4, Cox11, Cox5b, Cox7c-ps1, Cox8a, Cystm1, Dalrd3, Dapk3, Dcakd, Dlx6, Dnajc17, Dohh, Dpm2, Dpy30, Dxo, Ece2, Edf1, Eef1akmt1,
Eef1b2, Eef1d, Eef1g, Ehd1, Eif3k, Eif4ebp1, Eif5a, Eif6, Eipr1, Endog, Erdr1x, Erhrt-ps, F8a, Fam221b, Fbxl15, Fbxo6, Fdps, Fkbp1a, Flot1, Fndc4, Fzr1, Gapdh, Gemin7, Get4, Gm10036,
Gm10182, Gm10240, Gm10243, Gm10288, Gm12091, Gm12191, Gm13169, Gm13370, Gm13981, Gm14434, Gm14681, Gm15515, Gm18985, Gm21988, Gm4332, Gm43712, Gm4374, Gm5697, Gm8624, Gm8797, Gm9726, Gmds, Grip2, Gtf2h4, H2-Q10,
H2-T22, H2-T23, H2ac18, H2af-ps2, H2aj, Hnrnpa0, Hsbp1, Hyi, Ift20, Igsf23, Ino80b, Irf2bp1, Jmjd7, Jund, Krtcap2, Lamtor1, Lrg1, Lrrc46, Map2k3, Mcrip1, Me3, Med28, Mif, Mrfap1, Mrpl17,
Mrpl34, Mrpl38, Mrpl4, Mrpl43, Mrpl52, Mrpl53, Mrps12, mt-Co2, mt-Nd3, Mvd, Mvk, Ndufaf3, Ndufaf8, Nelfe, Nme2, Nphs1, Npm3, Nr2f6, Ntmt1, Nubp2, Nup43, Orm3, Ost4, Pcbp1, Pcdhga8,
Pcgf1, Pef1, Pex39, Pfn1, Pgp, Phldb3, Plekhj1, Plin2, Polr3h, Ppcs, Ppia, Ppihl, Ppp1r35, Prr13, Prxl2b, Psmb4, Psmc4, Psmd8, Ptma, Rab4a, Rabac1, Rbm42, Rnaseh2c, Rnh1, RP24-560O24.2,
Rpap3, Rpl10a, Rpl12, Rpl13a, Rpl15, Rpl17-ps5, Rpl18a, Rpl23a, Rpl27a, Rpl31, Rpl34, Rpl35a-ps2, Rpl35a-ps3, Rpl35a-ps4, Rpl35a-ps6, Rps11, Rps12-ps3, Rps14, Rps16, Rps17, Rps21, Rps25, Rps27, Rps27a, Rpsa-ps10,
Rtl8b, S100a10, Sap18b, Scand1, Sdsl, Sec61b, Sec61g, Selenbp2, Selenok, Sema6b, Shkbp1, Slc66a1, Smim14, Smpd3, Snrpc, Snrpg, Socs1, Spcs1, STRA13, Sys1, Taf10, Tbcb, Thop1, Timm23, Tma7,
Tmem107, Tmem238, Tmem258, Tnfaip8l1, Tomm6, Tpgs1, Trir, Trmt112, Tspan4, Tspo, Tstd1, Ttc16, Ttc39a, Tuba4a, Uba52, Usp50, Wdr83os, Yif1a, Zbtb9, Zfp579, Zfp593, Zfp622, Zfpl1, Zfyve21, Znhit1

Gene list: Tetrabromodiphenyl Ether Permanently Blood-Liver GSE115143 2
Study: GSE115143
